Gene set: ARPC1B
Species: Homo sapiens
Database: Harmonizome dataset CM4AI KOLF21J CRISPRi Gene Perturbation Atlas
Description: actin related protein 2/3 complex, subunit 1B, 41kDa. This gene encodes one of seven subunits of the human Arp2/3 protein complex. This subunit is a member of the SOP2 family of proteins and is most similar to the protein encoded by gene ARPC1A. The similarity between these two proteins suggests that they both may function as p41 subunit of the human Arp2/3 complex that has been implicated in the control of actin polymerization in cells. It is possible that the p41 subunit is involved in assembling and maintaining the structure of the Arp2/3 complex. Multiple versions of the p41 subunit may adapt the functions of the complex to different cell types or developmental stages. This protein also has a role in centrosomal homeostasis by being an activator and substrate of the Aurora A kinase. [provided by RefSeq, Mar 2011] (NCBI Entrez Gene Database, 10095)
Set type: gene perturbation
Association: gene-gene perturbation associations by differential expression of gene A following perturbation of gene B
Measurement: gene expression by RNA-seq

Increased expression (218):
CCDC154 ASCL5 IFIT2 PHYHIPL NR1I2 LRRC66 C1QTNF1 CRYGA TEKT5 ASAH2 KCNJ10 CAMK2A PLA2G4E C8orf48 MAGEB17 GPR50 FGL2 CTRL KCNE2 DGCR6 NKPD1 DNAH8 EBI3 ATG4A ACP4
DBH SPMIP10 REN PSTPIP1 SGCA LRG1 RSPH10B CYP26A1 SLC2A5 FBLN7 C3orf22 PECAM1 TPSD1 TRPV5 NMUR2 RXRG TM4SF20 OR1L8 ATOH1 IL2RA PRSS36 GNRHR NPIPA7 ACOT12 AVP
CPLX3 LGALS2 GALR2 DLX4 GABRA6 FNDC7 XCL2 VSIR CES4A HBG2 OR6F1 TRIM31 IMPG1 UGT2B7 CSAG2 H3-5 TBXT SPMAP2L C1orf232 INSYN1 MYMK CIBAR2 AKR1C8 CPHXL ELOA2
MYOC CXCL16 MUC6 CRB1 MGAM2 KRT20 CCDC190 KCNJ1 PAX3 MSC FABP1 SACK1A SUMO4 MSX1 OR7C1 NKX2-4 LIPM OR2A2 CPNE6 MS4A4A KRABD1 GLOD5 SHOX2 TBX1 NIM1K
LY96 GP1BB PTPRZ1 BMX CPO HSF4 FCN3 TPPP3 HSPB9 CDRT15L2 CLEC4G PLA1A ADAM7 CRYBB3 TRADD ITGA8 EVPLL KLHL1 EFCAB9 COX7B2 CST7 CYP26B1 THTPA GP5 MAGED4B
IFITM10 CTAGE9 DKK1 PADI1 LPA ZC3H11B IRX5 PITX1 GOLGA8R GOLGA8T CYP4B1 OR52N4 UFSP1 TEX35 HTR4 C5AR2 TSPAN16 ABCA13 FADS6 GPR150 SLITRK1 SNTN PSMA8 ARGFX NUDT11
H1-1 CHRNB4 NSL1 MTARC2 ENTREP1 RNF130 DCAF8 WEE1 ATP2A3 LRRC8E FEN1 TMEM31 ZNF790 RNF122 METTL16 SFR1 HOMER3 SERPINE3 TP53 SPRTN RPS2 ARID3B ELMO3 ADAMTSL2 ARHGEF15
TM4SF19 RBM44 CHST5 LOC124904942 KRT222 CD1D MRPL53 TEX101 MIPEP WDR6 KIFC2 HDAC8 MAPKAPK5 PPP1R3A NHP2 POLR1G TAOK3 RALGAPB MZT2A MX1 LYAR ZNF440 RNF212B FNBP1L MBNL2
SLC35D1 ADORA2B TMEM167A B2M FKBPL LRRC28 USP40 AKT1S1 RNF138 TRIM52 JAM2 MMS22L HSD17B3 CXXC1 WDR70 ZNF181 SPOUT1 ASCC1

Decreased expression (96):
ARPC1B, YPEL4, SERPINA5, KCNH1, SLC10A4, CMTM2, GBA3, FETUB, AKR1C2, SLC16A11, FNDC8, RGPD6, AOC3, NMUR1, LEP, RNF34, MNX1, B3GNT8, TRPM1, NPIPA8, POTEJ, MS4A4E, SLA2, DEPP1, CFAP73,
LOC112694756, IRF5, RASL10A, NECAB3, KCNS1, IRX1, ASB2, PROK2, AP1G2, AMOTL1, EXOC3L2, LIFR, PLSCR3, MRO, HYPK, CDC27, TRIML2, PPP4R4, ASIC2, EDA2R, ZNF84, HSPA2, TMX4, HPGD, HSH2D,
TUBA4B, FRMPD2, DNAJC24, NEK7, PLEKHN1, CHST13, CLHC1, SLC22A31, ARK2N, RFFL, RAB39B, LSM2, ZDHHC5, KIF9, AZIN1, CORO1A, SSBP3, VCF2, MRPS7, RPF1, CMBL, PDE1C, VAMP8, GLCE, FN3KRP,
C12orf57, ZNF598, AXL, CLTRN, TMEM69, NDUFB2, MECOM, ZNF493, SLC25A51, TTF2, CDRT4, CACNA1E, SLC20A2, MLX, SETD2, IFFO1, AGMO, UQCR10, DNM1, WDR7, ZNF213
